# LJP006 MCF7 24H-radicicol-0.37

Organism: Homo sapiens
Source: Enrichr library LINCS L1000 Chem Pert
Set type: genes differentially expressed after treatment with a drug or compound
Resource: https://clue.io/

Up-regulated or higher (51):
- FBN2 (fibrillin 2)
- COL4A5 (collagen type IV alpha 5 chain)
- KDM5B (lysine demethylase 5B)
- HSD17B11 (hydroxysteroid 17-beta dehydrogenase 11)
- RCN1 (reticulocalbin 1)
- MLLT11 (MLLT11 transcription factor 7 cofactor)
- HMOX1 (heme oxygenase 1)
- FXR1 (FMR1 autosomal homolog 1)
- CRYZ (crystallin zeta)
- CREB3L2 (cAMP responsive element binding protein 3 like 2)
- AKR1C2 (aldo-keto reductase family 1 member C2)
- CES1 (carboxylesterase 1)
- ACSF2 (acyl-CoA synthetase family member 2)
- FOXO4 (forkhead box O4)
- NR3C1 (nuclear receptor subfamily 3 group C member 1)
- HLA-E (major histocompatibility complex, class I, E)
- PIK3R3 (phosphoinositide-3-kinase regulatory subunit 3)
- GSTM3 (glutathione S-transferase mu 3)
- CFD (complement factor D)
- HEY1 (hes related family bHLH transcription factor with YRPW motif 1)
- TIMP3 (TIMP metallopeptidase inhibitor 3)
- TFPI (tissue factor pathway inhibitor)
- SLC7A11 (solute carrier family 7 member 11)
- DDIT4 (DNA damage inducible transcript 4)
- AKR1C3 (aldo-keto reductase family 1 member C3)
- TXNIP (thioredoxin interacting protein)
- TMEM45A (transmembrane protein 45A)
- NDRG1 (N-myc downstream regulated 1)
- SFRP1 (secreted frizzled related protein 1)
- AKR1B1 (aldo-keto reductase family 1 member B)
- ME1 (malic enzyme 1)
- SRPX (sushi repeat containing protein X-linked)
- AFF1 (ALF transcription elongation factor 1)
- EGF (epidermal growth factor)
- SC5D (sterol-C5-desaturase)
- BNIP3L (BCL2 interacting protein 3 like)
- KLHL24 (kelch like family member 24)
- ABHD4 (abhydrolase domain containing 4, N-acyl phospholipase B)
- PDCD4 (programmed cell death 4)
- ERBB2 (erb-b2 receptor tyrosine kinase 2)
- AKR1C1 (aldo-keto reductase family 1 member C1)
- RPS11 (ribosomal protein S11)
- QPRT (quinolinate phosphoribosyltransferase)
- DHRS3 (dehydrogenase/reductase 3)
- STC1 (stanniocalcin 1)
- S100P (S100 calcium binding protein P)
- INSR (insulin receptor)
- GPC3 (glypican 3)
- CGA (glycoprotein hormones, alpha polypeptide)
- ADM (adrenomedullin)
- TBX3 (T-box transcription factor 3)

Down-regulated or lower (58):
PRIM1, CDC45, MRPL15, MYBL1, PRDX4, MCM5, SMAD1, VCAM1, RANBP1, CCNE2, CENPU, MT1E, HOPX, DTL, LAGE3, OAT, LMO4, PARP2, TMSB15A, KLF6, LOXL1, EZH2, SLBP, NOP56, MCM7,
PSPH, PNP, SERPINE1, H4C3, MCM4, GINS1, TIAM1, TACSTD2, EIF5, GALNT3, MAPK1, EGR3, FEN1, MRPS12, RRM2, MELK, CDC25A, ALOX5, MCM6, DONSON, YWHAH, MICAL2, F12, RRS1, PPIF,
ENO1, MYLK, TIMELESS, GINS2, PEA15, PAFAH1B3, SERPINA1, PYCR1
